Organism: Homo sapiens
Source: Enrichr library LINCS L1000 Chem Pert
Set type: genes differentially expressed after treatment with a drug or compound
Resource: https://clue.io/

Up-regulated or higher (127):
- MSMO1 (methylsterol monooxygenase 1)
- HMGCS1 (3-hydroxy-3-methylglutaryl-CoA synthase 1)
- SCNN1A (sodium channel epithelial 1 subunit alpha)
- ACSL1 (acyl-CoA synthetase long chain family member 1)
- TM7SF2 (transmembrane 7 superfamily member 2)
- MREG (melanoregulin)
- SQLE (squalene epoxidase)
- GDPD5 (glycerophosphodiester phosphodiesterase domain containing 5)
- LGALS4 (galectin 4)
- TFPI (tissue factor pathway inhibitor)
- GRN (granulin precursor)
- LGALS3 (galectin 3)
- TMT1A (thiol methyltransferase 1A)
- GSDME (gasdermin E)
- HPGD (15-hydroxyprostaglandin dehydrogenase)
- SERPINA1 (serpin family A member 1)
- DDX17 (DEAD-box helicase 17)
- NSDHL (NAD(P) dependent 3-beta-hydroxysteroid dehydrogenase NSDHL)
- IDI1 (isopentenyl-diphosphate delta isomerase 1)
- AKR1C1 (aldo-keto reductase family 1 member C1)
- EBP (EBP cholestenol delta-isomerase)
- CUTA (cutA divalent cation tolerance homolog)
- ELOVL6 (ELOVL fatty acid elongase 6)
- LGALS8 (galectin 8)
- TRIB2 (tribbles pseudokinase 2)
- MAFB (MAF bZIP transcription factor B)
- TIMP1 (TIMP metallopeptidase inhibitor 1)
- CCL20 (C-C motif chemokine ligand 20)
- TRIB3 (tribbles pseudokinase 3)
- FOXO4 (forkhead box O4)
- FTH1 (ferritin heavy chain 1)
- WDR45 (WD repeat domain 45)
- ALDOC (aldolase, fructose-bisphosphate C)
- GABARAPL1 (GABA type A receptor associated protein like 1)
- BNIP3L (BCL2 interacting protein 3 like)
- ACACA (acetyl-CoA carboxylase alpha)
- GPNMB (glycoprotein nmb)
- HMGCR (3-hydroxy-3-methylglutaryl-CoA reductase)
- FGG (fibrinogen gamma chain)
- IRS2 (insulin receptor substrate 2)
- DSP (desmoplakin)
- HSPA6 (heat shock protein family A (Hsp70) member 6)
- LPIN1 (lipin 1)
- CYP1B1 (cytochrome P450 family 1 subfamily B member 1)
- FASN (fatty acid synthase)
- P2RX4 (purinergic receptor P2X 4)
- LSS (lanosterol synthase)
- CES1 (carboxylesterase 1)
- SREBF2 (sterol regulatory element binding transcription factor 2)
- HSD17B7 (hydroxysteroid 17-beta dehydrogenase 7)
- GLUL (glutamate-ammonia ligase)
- DHCR7 (7-dehydrocholesterol reductase)
- NPC1 (NPC intracellular cholesterol transporter 1)
- FDFT1 (farnesyl-diphosphate farnesyltransferase 1)
- SMARCD3 (SWI/SNF related BAF chromatin remodeling complex subunit D3)
- TMEM97 (transmembrane protein 97)
- DUSP6 (dual specificity phosphatase 6)
- KRT20 (keratin 20)
- LDLR (low density lipoprotein receptor)
- SCML1 (Scm polycomb group protein like 1)
- FDPS (farnesyl diphosphate synthase)
- SELENOP (selenoprotein P)
- RAMP1 (receptor activity modifying protein 1)
- SLC2A6 (solute carrier family 2 member 6)
- SLC16A6 (solute carrier family 16 member 6)
- CHST1 (carbohydrate sulfotransferase 1)
- CITED2 (Cbp/p300 interacting transactivator with ED-rich tail 2)
- WIPI1 (WD repeat domain, phosphoinositide interacting 1)
- AKR1C2 (aldo-keto reductase family 1 member C2)
- TRAPPC6A (trafficking protein particle complex subunit 6A)
- ACSL3 (acyl-CoA synthetase long chain family member 3)
- ABCA5 (ATP binding cassette subfamily A member 5)
- MAF (MAF bZIP transcription factor)
- ERG28 (ergosterol biosynthesis 28 homolog)
- CTSH (cathepsin H)
- FADS2 (fatty acid desaturase 2)
- SAT1 (spermidine/spermine N1-acetyltransferase 1)
- MME (membrane metalloendopeptidase)
- SEMA3C (semaphorin 3C)
- KLF6 (KLF transcription factor 6)
- LDOC1 (LDOC1 regulator of NFKB signaling)
- BTG1 (BTG anti-proliferation factor 1)
- ZNF292 (zinc finger protein 292)
- NPC2 (NPC intracellular cholesterol transporter 2)
- IFITM1 (interferon induced transmembrane protein 1)
- CTSD (cathepsin D)
- TXNIP (thioredoxin interacting protein)
- DUSP4 (dual specificity phosphatase 4)
- ABHD2 (abhydrolase domain containing 2, acylglycerol lipase)
- TSPAN4 (tetraspanin 4)
- TFAP2A (transcription factor AP-2 alpha)
- IGBP1 (immunoglobulin binding protein 1)
- CTSK (cathepsin K)
- VDAC1 (voltage dependent anion channel 1)
- CPT1A (carnitine palmitoyltransferase 1A)
- SREBF1 (sterol regulatory element binding transcription factor 1)
- PGD (phosphogluconate dehydrogenase)
- DHCR24 (24-dehydrocholesterol reductase)
- CYP51A1 (cytochrome P450 family 51 subfamily A member 1)
- SULT1A2 (sulfotransferase family 1A member 2)
- INSIG1 (insulin induced gene 1)
- NEU1 (neuraminidase 1)
- PYCARD (PYD and CARD domain containing)
- CAMK2N1 (calcium/calmodulin dependent protein kinase II inhibitor 1)
- SPP1 (secreted phosphoprotein 1)
- NEBL (nebulette)
- GCLC (glutamate-cysteine ligase catalytic subunit)
- ACAT2 (acetyl-CoA acetyltransferase 2)
- GNPDA1 (glucosamine-6-phosphate deaminase 1)
- ASAH1 (N-acylsphingosine amidohydrolase 1)
- BEX3 (brain expressed X-linked 3)
- FCGRT (Fc gamma receptor and transporter)
- SCD (stearoyl-CoA desaturase)
- CD36 (CD36 molecule (CD36 blood group))
- SLC25A1 (solute carrier family 25 member 1)
- TSC22D3 (TSC22 domain family member 3)
- TIPARP (TCDD inducible poly(ADP-ribose) polymerase)
- FADS1 (fatty acid desaturase 1)
- SLC16A7 (solute carrier family 16 member 7)
- PNPLA3 (patatin like domain 3, 1-acylglycerol-3-phosphate O-acyltransferase)
- SULT1A1 (sulfotransferase family 1A member 1)
- GPR137B (G protein-coupled receptor 137B)
- KCNJ2 (potassium inwardly rectifying channel subfamily J member 2)
- PNRC1 (proline rich nuclear receptor coactivator 1)
- P4HTM (prolyl 4-hydroxylase, transmembrane)
- KLF5 (KLF transcription factor 5)
- ORAI3 (ORAI calcium release-activated calcium modulator 3)

Down-regulated or lower (69):
AEBP1, AGPAT5, AKAP12, ARHGDIB, ARPC5L, AURKA, BIRC5, BUB1, CD44, CD47, CDC20, CDC25A, CDH2, CDK1, CEACAM8, CEP55, CNN3, CXCR4, DLGAP5, DNAJA3, EAF2, ELANE, FKBP14, GAL, GLIPR1,
HES1, ID1, ID3, KHDRBS3, KIF14, KIF18B, KIF20A, LAMP5, LAPTM5, LDHB, LMNB2, LTF, MAK16, MALL, MARS1, MCM10, MELK, MTERF3, MYCBP, NCAPG, NCAPH, NDC1, NLRP2, PBK, PDE4B,
PFAS, POLE2, PRC1, PRKD3, PRPF4, PSME4, RBP1, RGS2, SERPINE1, SESN1, SHCBP1, SLN, SPDL1, TCF4, TNC, TRIP13, TSPAN13, TUBG1, UBE2C

Gene list: LJP005 A549 24H-NVP-AEW541-10
